Pemetrexed_NCI-H2122
Homo sapiens, Harmonizome dataset Tahoe Therapeutics Tahoe 100M Perturbation Atlas

Pemetrexed perturbation in NCI-H2122 cell line (Tahoe Therapeutics)

Set type: drug perturbation
Association: gene-drug perturbation associations by differential expression of gene following drug perturbation
Measurement: gene expression by RNA-seq

Increased expression (100):
PPP1R15A, UGCG, HILPDA, UBR5, DTNA, MDGA2, GPC6, KDM3A, CANX, NAMPT, TM9SF3, RPS6, PCBP2, DST, CHSY1, HNRNPA1, EGLN3, RBPJ, EGLN1, LSAMP, FN1, SND1, WDR45B, P4HA1, GNPDA1,
PARD3, FRMD4A, ERRFI1, OXR1, POLR2A, DENND4A, DNAJC5, MORF4L1, SEC63, RAB6A, NPTN, FMN1, PDK3, MAGI2, ARHGAP5, UTRN, RPL37, LUC7L3, RPS3, IFIH1, RBM39, GBE1, NUP58, TRA2A, ERO1A,
ZNF292, ARB2A, YWHAG, SPAG9, NFKBIZ, SYT1, KMT2C, TSC22D2, IFIT2, NRIP1, LAMB3, RUNX1, BTBD9, KANSL1, RAD51B, MSI2, PTK2, MARCHF6, OGA, LDHA, FMNL2, NFAT5, KTN1, PPP2R2A, RICTOR,
GOLGA4, RABGEF1, SLC2A1, USP34, NAP1L1, ARID4B, ELL2, NCOR2, HSP90B1, EIF1, WSB1, RNF213, BIRC6, HNRNPC, DHX15, IMMP2L, RAB11FIP1, HNRNPR, RPS8, HNRNPD, NKD1, BRIP1, TRIO, HUWE1, ZFAND3

Decreased expression (100):
IGF2, MT2A, FNDC3B, FTL, GRB10, AGAP1, GAPDH, FLNB, FBF1, VIM, SERPINA1, HLA-B, LMO7, DLG1, NAV2, PTMA, HSP90AA1, MED13L, EGFR, SLC38A2, SMAD3, POTEF, MMAB, SLC38A1, LOXL2,
ZSWIM6, RPLP1, FBXO11, SVIL, PARP14, ZBTB20, SERPINE1, LPP, PITPNC1, TMSB10, BACE2, HSPA5, ZNF638, EFNA5, CD55, MUC16, CEMIP, CTNNA1, ASPH, ACTG1, NDRG1, PTPRM, RAB10, SBF2, KIF13B,
ATOSA, NCOA3, NF1, IGFBP3, SLC25A37, PTPN12, RPL19, PSD3, RPL11, YWHAZ, MYO1E, SPTBN1, PDE4D, PLOD2, MYOF, MGAT5, NALF1, SEMA4B, EPS8, CYP3A5, SMYD3, MAML2, GPCPD1, PRRC2C, ITGA2,
TXNRD1, CEACAM5, DSCAM, RAB7A, ERBIN, EXOC4, SEMA3C, IGF2BP2, BPTF, TCF12, TPT1, B2M, ASAP2, MAP2K4, LRRFIP1, HNRNPH1, ANXA2, INPP4B, ANKRD11, RPLP2, EXT1, MDM2, AKAP13, KYNU, MACF1
